Gene list: Dasatinib
Species: Homo sapiens
Database: Enrichr library LINCS L1000 Chem Pert Consensus Sigs
Set type: genes differentially expressed after treatment with a drug or compound
Resource: https://maayanlab.cloud/sigcom-lincs/#/Download

Up-regulated or higher (247):
A2M, ABCA8, ACOX2, ADD3, AGR2, AKR1C1, AKR1C2, AKR1C3, ALDH5A1, ALDH6A1, ALDOC, ALOX5AP, AMACR, APOD, AQP3, ASAH1, ASS1, ATP1A1, ATP5MC2, B4GAT1, BAZ2B, BCHE, BDH2, BEX3, BSCL2,
BST2, BTG1, BTN3A2, BTN3A3, C1R, C1RL, C1S, C2CD5, C3, CA12, CADPS2, CAPN3, CAT, CCNG1, CD14, CD74, CDKN1B, CEACAM6, CEBPD, CFB, CFI, CHI3L1, CHL1, CLDN10, CLEC11A,
COMT, CP, CPE, CPS1, CRISP3, CXCL12, CXCL14, CYBA, CYP4B1, CYP4F3, DDIT4, DEFB1, DEPTOR, DHFR, DNAJC12, DPP4, DUSP4, ECH1, EIF4B, ELF1, ELF3, ELOVL6, EPHX1, ERBB3, ETFB,
ETV1, FAM13A, FAXDC2, FCGBP, FGA, FGB, FGG, FOXO4, FRAT2, FTO, FXYD3, GAS1, GLRX, GLUL, GPM6B, GPNMB, GPX2, HERC6, HEY1, HIGD2A, HNMT, HOXA5, HPGD, HSD17B11, IDH1,
IFI16, IFI44, IFI44L, IFIH1, IFIT1, IFIT3, IFITM1, IGBP1, IGFBP2, IRS2, KCNJ2, KCNS3, KYNU, LETMD1, LGALS3BP, LIMCH1, LONP2, LPAR6, LRIG1, LTF, LXN, LY6E, MAFB, MAGED1, MAN1C1,
MANSC1, MAOA, MAP2K6, MCF2L, MEIS1, MEIS2, MGST2, MID1IP1, MINDY1, MLPH, MS4A3, MSRB1, MTUS1, MUC5B, MX2, MYLIP, MYO5C, NCOA2, NDRG2, NOP53, NR4A2, NRN1, NTS, OAS1, OBSL1,
OGDHL, OLFML3, ORAI3, OXA1L, OXR1, PATZ1, PBX1, PDCD4, PDE4D, PEBP1, PER2, PHGDH, PHIP, PIK3C2B, PIR, PLAAT4, PLCB1, PLEKHA5, PLEKHB1, PLPP3, PNRC1, PPM1H, PRDX2, PROM1, PROS1,
PRUNE2, PSMB8, PYCARD, QPRT, RAB13, RARRES1, RBM47, RET, RFX5, RGS1, RGS2, RNASET2, RNF128, RNF144A, ROBO1, S100A8, S100A9, S100P, SALL2, SCD, SCGB2A1, SCNN1A, SCPEP1, SELENBP1, SELENOP,
SERINC5, SERPINA1, SERPINF1, SH3BGRL, SLC1A1, SLC2A10, SLC2A3, SLC35E2B, SLC39A8, SLC4A4, SLC67A1, SLCO4C1, SLPI, SMARCA2, SOBP, SORL1, SPRY1, SREBF1, ST3GAL5, SULT1A1, SYNE2, TBL1X, TCIM, TCN1, TENT5A,
TESC, TF, TFPI, TGFBR3, TKT, TM7SF2, TMT1A, TMX4, TNFSF10, TOX3, TPP1, TRIM2, TSC22D1, TSC22D3, TSPAN8, TST, UQCRB, VWA5A, WFDC2, WWOX, XBP1, ZMYND8

Down-regulated or lower (246):
ELN LOXL2 MYOF SAMD4A S100A10 IL32 IFT57 RAB3B FSTL1 DSE LAMC2 G0S2 BDNF PEA15 NEK7 SERPINE2 FADS3 ODC1 ANXA1 CSGALNACT2 ASAP2 LOX PLSCR3 ITGAV ACTC1
UPP1 TUBB4B TPM2 COL5A1 MYC TNNT1 ADRB2 MYBL1 CORO1C DIO2 STK17A CCDC86 CLTB DKK3 GATA6 GOLT1B SMS INHBA RND3 CAV2 FHL1 ENC1 GLIPR1 CDC42EP3 KLF7
ANXA2 EFNB2 MT2A PAWR WDR1 CTNNAL1 ATP6V1D CAVIN1 EZR NPR3 MAP7D1 JUN TPM1 ITGA6 MT1G LTBP2 PDLIM2 BCAR3 AREG SEMA3C EMP3 TNFRSF12A KRT14 ADM SERPINE1
NXN ALDH1A3 PPP1R13L ETS1 GADD45B CPA4 TMBIM1 DUSP5 COL11A1 PLK2 SLC39A14 PALLD DHRS2 MICAL2 MXRA7 CHIC2 SLC16A1 RAP1GDS1 COL4A1 TUBB2A EDN1 TCP11L1 LGALS1 TGFB1I1 ADAM9
TAGLN2 CALD1 COMP KRT34 TSPAN5 RAB32 PDGFA AMIGO2 CRYAB SFN DNAJC6 EREG MET ANXA3 FSTL3 RGS20 F3 TUBB6 PNO1 TGFB2 MT1H RHOA GPRC5A TPM4 HIGD1A
SMAD7 SERPINB5 SLC25A24 PTX3 EFEMP1 FTSJ1 WDR47 SMYD2 COL4A2 AMOTL2 ZBED2 ALCAM FOSL1 JPT1 ITGA5 FHL2 FABP4 HBEGF PXDC1 ZYX SMTN SDC4 DRAP1 ELK3 SDC2
ATF3 DKK1 RGS4 CRY1 DUSP14 VCL TGFBI SMURF2 EGFR COTL1 FBN2 S100A2 CTSZ SERPINB2 CCN2 DACT1 LIMS1 FLNA CD151 KLF10 TAGLN CRIM1 SPOCK1 MT1HL1 LAMB3
RHOC TM4SF1 PLAU PDGFC ILK PSMD14 EPHB2 PLEK2 GADD45A PHLDA2 PRSS3 TUFT1 DUSP7 COL2A1 FOXD1 CNN3 MT1X CAV1 KRT16 CAPN2 UAP1 PDLIM7 FXYD5 RBP1 KPNA4
RRAS2 ZNF185 ACOT7 RRAS FERMT2 P3H2 BTG3 KLF6 FLNB CLIC3 SMAD3 KRT7 CAP2 ACTB DLC1 TSC22D2 CCN1 GLS SPHK1 AXL DSP TAX1BP3 MT1E EMP1 RCAN1
F2RL1 PMEPA1 NMT2 EIF5A EPHA2 MYL9 SERPINB7 PRKAG2 WWC2 MT1M IL18 THBS1 VEGFC PHTF2 MT1F HOPX ACOT9 ARHGAP29 ADAM19 FILIP1L KRT17
